Organism: Homo sapiens
Source: Enrichr library RNAseq Automatic GEO Signatures Human
Set type: genes differentially expressed between conditions of a GEO RNA-seq study

Up-regulated or higher (250):
TNFRSF19, MIXL1, RP11-27I1.4, MAP7D2, FST, FNDC5, CYP26A1, RPL34, STOX1, GPCPD1, IGFBP5, MAP6, ASNS, SOX17, HABP2, LMX1A, APOA1, EPSTI1, ST8SIA4, RPL30, STXBP3, ZFHX4, ATF5, RNF152, MSX1,
FAM20A, EOMES, PAX2, GSC, DLK1, RSPO1, CER1, BMP2, CALCA, LMO1, MGST2, AC104057.1, CHMP4A, CFC1, CNIH4, PRRX1, SRP14, TADA2A, IFRD1, FOXB2, OLFM3, UBE2D4, EZH2, PAX6, SLC1A4,
HEBP2, SLC7A11, PRTG, NOG, PTBP2, GRP, TRIB3, HAPSTR1, IGFBP7, TENM4, CDH2, LGI1, CCDC177, PSAT1, SIAH1, SDSL, DLX5, DLX6, ZEB2, ERBB4, INSM1, CCDC140, FZD10, GATA6, TBC1D9,
XPA, TMEM88, GREM1, NSG2, LSM6, MEIS1, SOX21, NETO2, ILDR2, CDH6, TOX, PAX3, IER5L, NR2F2, UTP14A, CNTN2, TFAP2A, FLRT3, WLS, POU2AF1, SEMA3E, HRK, ZNF521, EFNA5, EFHD1,
FOXP1, HERPUD1, SNURF, PDK1, FREM1, SOST, WDR73, HHIP, NHLH1, IGFBP3, WDPCP, NPY1R, ANK2, HNF4A, MAPK10, LHX5, EXOSC6, MOK, ANGPT2, PITX2, CH17-39B16.5, MICOS10, SMIM7, MAP2, THEM4,
ZBED3, COXFA4L2, DDIT3, ASCL1, LRIG3, GREB1L, FAM120AOS, ALYREF, RGS8, MIR9-1HG, CNTNAP3B, PAX7, B3GLCT, WNT3A, OTX1, LEFTY1, SLC34A2, PDGFRA, PLAGL1, BABAM2, EYA2, ODC1, PPP1R14C, OTX2, EMX2,
EBF2, SOAT1, LIMCH1, GREM2, DCTN3, ACKR3, SELENOP, GUCA1A, HNF1B, GABRB2, MRPL15, ZNF503, SAMD11, FEZF1, ARRDC3, MT1M, THSD7A, MEIS2, SDE2, YPEL4, DMBX1, ABCA1, GATA3, SP5, CNKSR2,
NODAL, TMEM132C, ASS1, NCBP2AS2, MRPL1, BNIP3, TCTN2, CDH11, MT1H, LEF1, NOL9, AC007906.1, RGS16, AC010980.2, HAUS2, LRRN3, PCDH7, EML5, LDLRAD4, TFAP2B, PLCXD3, SEMA6D, MAB21L2, PDSS1, PRSS2,
AP4S1, RHOBTB3, RP11-298I3.5, APOA2, ACADSB, DKK4, DKK1, MSX2, RTN4RL1, CXCR4, RSPO3, NRSN1, SPPL2A, MGAT4C, CHAC1, ZNF571, PRSS1, DACH1, SHISA3, WNT1, CBLN1, RP11-437B10.1, DCC, CYP26C1, AMH,
TBXT, CFAP95, FZD8, LIX1, APCDD1, NTRK2, DUSP15, MMRN1, HESX1, FOXA2, LEFTY2, PLSCR2, ALDH1L2, NRG1, GATA4, MFAP4, SLC16A9, FOXQ1, VPS29, RPF1, APLNR, ZHX1, VMA12, FAM13B, ANGPT1

Down-regulated or lower (250):
MAOA ZC3H12A GGT1 TMEM151B FOSL1 FCHSD1 ADCY9 DHCR24 NSMF SPEG INPP5D TRABD MVK TNIK MYH14 HSPA2 SPTB BCAN LAMC3 PPFIA3 ADAMTS7 TMEM132B HELZ2 CLIP2 SLC26A6
GRIP2 ARAP3 ATP2A3 RAPGEF3 LCK COL1A1 PDGFRB IDO1 DYSF GABRA1 RIN1 HSPA1A SLCO4A1 SHC3 TNNT2 PGGHG CDKN1A CA4 ICAM1 GRIA4 HSPG2 SLC4A11 SIPA1 NINJ1 RAB17
JPH4 SERINC5 ATP1A3 PNPLA6 COL11A1 MICE RBP1 IGSF9B ABCA2 ICAM5 SRGAP2D MICB PLA2G3 BMF SLC6A6 TNXB SLC17A9 GAS7 MAST1 P3H1 IQSEC3 KIF21B MYO18A THY1 ARRB1
ADGRB2 HMGCS1 LRAT MAMDC2 PHYHIP ADAMTS4 NGFR KIAA0930 SYT1 TRANK1 STAC2 FDXR EPN3 CD4 PPP1R26 TNFAIP2 HCG4 TUBA4A LDHD SYT2 INSYN1 CLDN19 OLFM1 PDE6G AEBP1
ANKRD13B NR5A2 MICA CMBL WFS1 LYNX1 HPN ACSS2 CA8 DUSP5 OR2A9P RGS14 IGFBP6 SEMA3F ITPR2 SLC18A2 HRC RASD2 UNC5A ATCAY PRSS8 PLCD1 MYH2 IGDCC3 SLC22A23
SULF1 CDHR1 TNFRSF8 RCN3 GDF15 TLCD3B DUSP6 SPRY4 IGSF8 ADRA2B SLITRK3 BCAR1 CACNG7 BUB1B-PAK6 TAP1 POLG ARHGAP31 INSIG1 LOXL2 SYT7 DGKK LDLR RASA3 ATP8B3 ZFYVE28
EML2 TTYH3 CARD11 HSPA1B ADCY2 SLC1A3 CHST8 LINC03040 SERPINE1 COL1A2 ADCY5 CYTL1 S100A4 COL16A1 FGFR4 SLC30A3 KDR TFE3 GRIN2D KCNH2 MLXIPL PYGM RIPOR2 SLC45A4 ABCA7
PIK3CD S100A6 TCL1B ZDHHC22 TXNIP SLC44A3-AS1 SPTSSB KYAT1 ZNF74 BCL6B IGFBP4 LRFN5 TMEM63C DGKZ STARD8 ADAMTS8 DDB2 TINAGL1 FASN DHCR7 ITIH5 ABCB6 KBTBD11-OT1 GDA ZNF385A
PALD1 COL14A1 PLA2G4C CHPF NACC2 NPR1 ARHGEF34P MMP17 SCD LRCH4 PLEKHF1 ICAM4 CALB1 DTX2 PCSK9 EMX1 SYT3 CLDN4 SIT1 RFLNB PHLDB3 STAT5A RP11-315D16.2 TNFRSF10C TMC6
CATSPERQ LPCAT4 OLFML2B ANK1 IQSEC2 DPPA2 KCNK5 SRRM3 SLC12A4 ZBTB46 STARD4 CHST2 NIBAN2 RASGRP2 P2RY1 PER1 AMPD2 ARC KCNJ4 ADAM8 DOCK2 KLF9 BTBD8 RAB33A OVOL1

Set: Divergent Lncrna Pairs Embryonic GSE41009 1
Study: GSE41009
